# Gallic acid_NCI-H2030

Organism: Homo sapiens
Source: Harmonizome dataset Tahoe Therapeutics Tahoe 100M Perturbation Atlas
Set type: drug perturbation
Association: gene-drug perturbation associations by differential expression of gene following drug perturbation
Measurement: gene expression by RNA-seq

Gallic acid perturbation in NCI-H2030 cell line (Tahoe Therapeutics)

Increased expression (100):
GRAMD1B, PM20D1, THSD4, PDE4D, AKAP12, MCL1, DOCK4, AHNAK, DYNC1H1, BASP1, PITPNC1, ROBO2, ACTG1, SMOC1, FLNB, CMIP, SAMD4A, DOCK5, UBASH3B, KYNU, SVIL, ENO1, ITGA2, FAM107B, AGAP1,
LDHA, MYL6, FMNL2, POTEF, ACTN1, MAML3, PHLDB2, EFNA5, ARHGAP26, BCAR3, SHANK2, PTPRJ, PYGL, BICC1, RAD51B, FTH1, ANGPTL4, GBE1, NRG1, TCIM, SFPQ, IGFBP3, GLIS3, EXT1, SIPA1L1,
ELL2, UTRN, PTPRM, HDAC9, DST, APP, LAMC2, EEF2, NEBL, EIF4A1, AGO2, EGFR, PMEPA1, ANKRD11, SLC4A7, NPAS2, RPL3, OSMR, BNIP3, TIMP1, EIF4G3, PDE10A, MYH9, TNFAIP8, UBR4,
TTC28, TRIP11, PTPRG, FOXP1, PLS3, APLP2, RNF213, TBC1D8, NHS, PPFIBP1, BDP1, WWOX, MACF1, PARD3B, AHNAK2, UAP1, RERE, GRB10, HERC4, NTN4, CTBP2, MAP4K4, ASAP2, CFLAR, NPC1

Decreased expression (100):
GAPDH, FTL, AP2B1, TFPI2, RTN4, TM4SF1, IGF2, RPL19, EIF1, ITGB1, MAP1LC3B, CALM2, PTMA, MT2A, FGB, HSP90B1, RPS2, DENND4A, PABPC1, ZFAND3, RPS6, YBX3, WDR43, RPS25, IER3,
RBM39, ERO1A, TOP2A, LANCL1, EIF3H, USP3, RPL7, SLC2A3, NOP58, KHDC4, GOLT1B, NAMPT, MIS18BP1, ATP5F1B, RAD21, RPS21, SLC38A1, ZNF292, S100A10, RPS23, RPS5, PSMD14, PFDN2, HMGA1, NPM1,
SPAG9, RHEB, TMEM123, CYRIB, RPL8, RPS12, PTP4A1, QKI, NQO1, NUP58, SERF2, CAMTA1, SRGN, HSPA5, TPX2, HNRNPA2B1, PDIA3, TFG, KMT2E, TMSB10, TPD52, PPP2R2A, RPS15, BCLAF1, PFN1,
TAF1D, TXNRD1, TRA2B, LDHB, FXR1, TPT1, NUCKS1, RBPJ, RPS16, RPS29, UPP1, RPL5, CCNL1, UBR5, NUSAP1, ARPP19, MAP4K5, RFWD3, TRA2A, CHN1, HSP90AA1, NCEH1, WTAP, KTN1, DHX9
